Gene set: LJP007 A375 24H-mitoxantrone-10
Species: Homo sapiens
Database: Enrichr library LINCS L1000 Chem Pert
Set type: genes differentially expressed after treatment with a drug or compound
Resource: https://clue.io/

Up-regulated or higher (127):
ADH1B, ADH5, AEBP1, AQP3, ASNS, ATP2C1, BCL11A, BEX1, C3, CCND2, CD1A, CD1C, CD1E, CDH1, CERS6, CES1, CFB, CFD, CFH, CHAC1, CITED2, CKB, CLU, COL13A1, COL1A2,
COL3A1, CPM, CREB1, CSTA, CXADR, CYBA, DACH1, DDX3Y, DIRAS3, DNPH1, DSP, DUSP1, EBP, EFEMP1, EGFL6, EIF1AY, EIF5A, ELANE, EXPH5, FAT4, FBLN1, FGFR3, G0S2, GALNT12, GATM,
GLUL, GPM6A, GSE1, GSTA4, GSTP1, H1-10, HLA-DQA1, HLA-DQB1, HSD11B1, HSD17B6, IDH2, IDO1, IL1R1, IL7R, ITGA4, ITM2A, KDM5D, LAMP3, LCN2, LRRC15, LTBP1, MAOA, MAP2K5, MAPK13, MDM2,
MXRA5, NCAM1, NID2, OARD1, ODC1, OGFOD3, OPHN1, PCDH17, PERP, PPP2R5E, PRKAR2B, PTGS1, PTPRD, RAB2A, RASGRP1, RCAN2, REEP1, RGCC, RGS5, RPS4Y1, RPS5, RRP12, S100A8, SELENBP1, SELENOP,
SERPINA1, SERPING1, SFN, SFTPB, SLC35E3, SLIT2, SORD, SPINT1, STC1, STEAP1, STIMATE, SULF1, TBC1D9B, TCF21, TCF4, TFPI2, THY1, TKTL1, TMEM176B, TMEM45A, TRBC1, TSC22D3, TSPAN7, UCHL1, YBX3,
ZNF264, ZSCAN18

Down-regulated or lower (89):
- SERPINB5 (serpin family B member 5)
- OLFML2B (olfactomedin like 2B)
- ZMYM2 (zinc finger MYM-type containing 2)
- MIA (MIA SH3 domain containing)
- ACSL1 (acyl-CoA synthetase long chain family member 1)
- KLK5 (kallikrein related peptidase 5)
- IGHM (immunoglobulin heavy constant mu)
- ISG20L2 (interferon stimulated exonuclease gene 20 like 2)
- TIPARP (TCDD inducible poly(ADP-ribose) polymerase)
- ATMIN (ATM interactor)
- TM4SF1 (transmembrane 4 L six family member 1)
- F5 (coagulation factor V)
- LGALS3BP (galectin 3 binding protein)
- SMAD7 (SMAD family member 7)
- HOXA5 (homeobox A5)
- TGFBR2 (transforming growth factor beta receptor 2)
- IRS2 (insulin receptor substrate 2)
- DNAJB6 (DnaJ heat shock protein family (Hsp40) member B6)
- SLC33A1 (solute carrier family 33 member 1)
- PFKFB3 (6-phosphofructo-2-kinase/fructose-2,6-biphosphatase 3)
- BAG3 (BAG cochaperone 3)
- RBM34 (RNA binding motif protein 34)
- HOXC6 (homeobox C6)
- CDC42EP4 (CDC42 effector protein 4)
- SACS (sacsin molecular chaperone)
- VGLL4 (vestigial like family member 4)
- RPS6KA1 (ribosomal protein S6 kinase A1)
- SPTBN1 (spectrin beta, non-erythrocytic 1)
- KRT23 (keratin 23)
- DUSP6 (dual specificity phosphatase 6)
- NUP62 (nucleoporin 62)
- ZBTB18 (zinc finger and BTB domain containing 18)
- GSPT2 (G1 to S phase transition 2)
- TOP2A (DNA topoisomerase II alpha)
- CDCA4 (cell division cycle associated 4)
- SNX7 (sorting nexin 7)
- PCNA (proliferating cell nuclear antigen)
- DNAJA1 (DnaJ heat shock protein family (Hsp40) member A1)
- CALB1 (calbindin 1)
- SOX9 (SRY-box transcription factor 9)
- ARID4B (AT-rich interaction domain 4B)
- SUV39H1 (SUV39H1 histone lysine methyltransferase)
- FAM13A (family with sequence similarity 13 member A)
- FOXJ3 (forkhead box J3)
- RPP38 (ribonuclease P/MRP subunit p38)
- SORL1 (sortilin related receptor 1)
- C2CD5 (C2 calcium dependent domain containing 5)
- NFIB (nuclear factor I B)
- DNAJB1 (DnaJ heat shock protein family (Hsp40) member B1)
- CCNF (cyclin F)
- DDIT4 (DNA damage inducible transcript 4)
- SLC5A3 (solute carrier family 5 member 3)
- PACSIN3 (protein kinase C and casein kinase substrate in neurons 3)
- MMD (monocyte to macrophage differentiation associated)
- CDK7 (cyclin dependent kinase 7)
- CANT1 (calcium activated nucleotidase 1)
- SFRP1 (secreted frizzled related protein 1)
- GEM (GTP binding protein overexpressed in skeletal muscle)
- TIMM9 (translocase of inner mitochondrial membrane 9)
- CEMIP2 (cell migration inducing hyaluronidase 2)
- LUC7L3 (LUC7 like 3 pre-mRNA splicing factor)
- PKM (pyruvate kinase M1/2)
- HSPA8 (heat shock protein family A (Hsp70) member 8)
- HSPH1 (heat shock protein family H (Hsp110) member 1)
- IER3 (immediate early response 3)
- CALML5 (calmodulin like 5)
- POLG2 (DNA polymerase gamma 2, accessory subunit)
- KRT14 (keratin 14)
- TBC1D4 (TBC1 domain family member 4)
- CCNA2 (cyclin A2)
- TCN1 (transcobalamin 1)
- TBL1XR1 (TBL1X/Y related 1)
- TENT4A (terminal nucleotidyltransferase 4A)
- MAFF (MAF bZIP transcription factor F)
- HSPA6 (heat shock protein family A (Hsp70) member 6)
- NPTX2 (neuronal pentraxin 2)
- SLC20A1 (solute carrier family 20 member 1)
- FZD7 (frizzled class receptor 7)
- KHDC4 (KH domain containing 4, pre-mRNA splicing factor)
- DUSP4 (dual specificity phosphatase 4)
- RASSF2 (Ras association domain family member 2)
- CD58 (CD58 molecule)
- SPOCK1 (SPARC (osteonectin), cwcv and kazal like domains proteoglycan 1)
- S100P (S100 calcium binding protein P)
- SEPTIN9 (septin 9)
- KRT17 (keratin 17)
- PLIN2 (perilipin 2)
- TFAP2B (transcription factor AP-2 beta)
- JCHAIN (joining chain of multimeric IgA and IgM)
